Organism: Homo sapiens
Source: Enrichr library HDSigDB Human 2021
Set type: gene signatures collected for Huntington's disease research
Resource: https://www.hdinhd.org/

Genes (51):
DIPK2A, DIP2B, CTXN1, SLC4A7, GADD45G, PORCN, CA12, DAGLA, FADS3, KCTD16, KRT18, WDR1, ATXN7L1, CNIH2, ACTR1B, FBRSL1, ADARB1, MIR181C, NDRG4, ABCA2, TMTC1, EDEM1, TADA2B, PLA2G12A, GNA12,
DOP1B, ZNF189, BBLN, KDM4B, SPNS2, ZNF598, DDHD1, WNK2, MED25, DHCR24, FUT8, PPARD, ZFAND5, UXS1, ARAF, NEU1, RAB11FIP3, F2RL2, GK5, BMP1, WWP1, IGSF3, PCYT2, DNAJB1, ZFP36,
HABP4

Gene set: Genes Up-Regulated In Expression In PC12 Cells With AR112Q Upon Ligand Stimulation GSE50383
Study: GSE50383
